Organism: Homo sapiens
Source: Harmonizome dataset Carcinogenome Chemical Perturbation Carcinogenicity Signatures
Set type: small molecule perturbation
Association: gene-small molecule perturbation associations by differential expression of gene following small molecule perturbation
Measurement: gene expression by L1000 assay

Increased expression (18):
CSK INPP4B SATB1 STK10 CDC45 ABCC5 DIPK1A INTS3 NMU IKZF1 FZD7 TIAM1 TREM1 ZNF589 MMD MAP7 SCRN1 LPAR2

Decreased expression (22):
CNDP2 CCNB2 MAPK13 SCAND1 FASTKD5 VAT1 NT5DC2 POLR2I CD320 LDHD HERPUD1 NISCH PKIG OXA1L TBCB HMGCS1 PDHX NGRN SESN1 ABCF3 TMEM147 S100A6

Gene set: CRCGN010_HEPG2_24H:E08
o,o-dimethyl s-[2-(methylamino)-2-oxoethyl] dithiophosphate 10.31 um perturbation at 24 h in HEPG2 (Carcinogenome)
